Organism: Homo sapiens
Source: Enrichr library LINCS L1000 Chem Pert
Set type: genes differentially expressed after treatment with a drug or compound
Resource: https://clue.io/

Up-regulated or higher (186):
MSRA, CFLAR, CACNA1C, TEX10, AMPD1, CAPN10, NFIL3, CDK19, GNG5, PIGF, INSIG1, DPM2, ITGB5, APOB, KIF5C, GSTM1, ACACA, ATXN10, MAP2K2, NRP1, TMCO1, XK, C11orf71, AVL9, RBPMS,
SBSPON, GFAP, KAT2B, ENTREP3, KLHL9, CRHR2, ERAP1, GTF2E2, FOXF1, FKBP15, TGFB1, HTRA1, AASS, MUC1, ISL1, TMEM97, GABRA3, HSD17B14, ALDH6A1, BTC, ADAMTS7, CDC14A, PSMB8, DPYD, AIPL1,
GP5, APOC1, ALDH3A1, APOO, CUL5, CSF2RA, EDEM3, KLHDC8A, ATF4, GINS2, NOX5, ELAVL1, HLA-C, ACVR1B, RMC1, NARS1, ASAP2, WASHC3, SMARCA4, CFH, ATG12, DDAH1, ABCA2, ACTL6B, HEMK1,
NOX4, FOXG1, MAGOHB, CLCNKB, DDX19A, TP53, LOC1720, JPT2, ATP5MJ, APOE, ACTB, ABHD5, COX7C, MRPL11, PPIL2, CGREF1, NRF1, ACAP1, SPAG7, AVEN, API5, CA14, HNRNPH2, TCF12, CAMKK2,
CA4, CAPRIN1, CDKN2D, FZD10, CLOCK, AMPD2, ADCYAP1, GM2A, ESS2, DNAJC12, CALU, PRCP, CACNA1I, CD6, CENPS, PLS1, HNRNPA3, AKT1, FOXC2, POLD4, FMO2, ARID5B, CNMD, RAD50, CHEK1,
ANP32A, C2CD2L, EXT2, BTBD3, CCDC144A, GP2, XBP1, ITCH, ARID3B, PDE4DIP, KALRN, CCDC22, ASIC2, COQ8A, ADGRL4, ANGPTL2, IQGAP1, PDIA5, PGM5, ATP2B1, GPR22, COMT, GARRE1, HBB, CCDC59,
BHLHE40, BMP3, ZC3H7B, ABCA3, SIRT3, GULP1, HDAC6, ZNF329, ABR, ADO, CUL4B, DMD, LOXL2, DDX11, GNA15, ERG, APPBP2, ANK1, CBFA2T2, CDK10, ESR1, CGGBP1, ARHGEF17, CASP10, CALM1,
KLF9, BMP7, IFT81, ADRA1A, B9D2, RFC5, BTN2A3P, SPIDR, CHD7, IGFBP1, GRIK1

Down-regulated or lower (162):
ABL1, ACOX1, ADGRE3, ADH5, AEBP1, AFF1, AGER, AGPAT2, AKTIP, ALDH18A1, ALPG, ANAPC5, ANGEL2, AP2B1, APMAP, APOOL, ARFGEF1, ARID5A, ASRGL1, ATM, ATP2B2, B3GALT1, BAIAP3, BATF, BFSP1,
C6orf62, CADM3, CAMK2G, CASC3, CASQ2, CCNG1, CD33, CD3E, CD82, CDC14B, CDC25A, CDC42, CDC45, CDS2, CELF2, CEP135, CFAP45, CNPY2, COPB2, COPS8, CRISP2, CRKL, CRYBB1, CYP2C9, CYP2W1,
DCAF6, DICER1, DKC1, DLK2, DNAJB12, DNAJB2, DSG2, DTX2, DYRK2, EFCAB14, EFHD1, ENPP1, EPRS1, EPS8L1, FAM234B, FAM53B, FASTKD2, FASTKD5, FLAD1, FN1, FRZB, FZR1, GABBR2, GABPB1-IT1, GABRP,
GNL3L, GZMK, H2BC8, HAB1, HLA-DRA, HMBS, HSPA1A, HUNK, HUS1, ICAM3, ID4, IFFO1, IFT122, IFT74, IGSF3, IHH, IL6ST, ILF2, ITSN1, KATNA1, KCNF1, KDSR, KRT18, KRT31, KXD1,
LMX1B, LOX, LYRM1, MAP2K7, MBNL1, MIS18A, MOG, MYH7, NAXD, NHLRC2, NIBAN1, NOLC1, NOTCH1, NPEPL1, NQO2, NR0B1, NSG2, NSMCE4A, NT5DC2, NUS1P3, PCLAF, PGRMC1, PPP1R15A, PPP1R7, PRX,
PSMB10, PTPRF, PTPRJ, PVALB, PYCR3, QTGAL, RECK, REEP4, RFC2, RPA1, RPL18, RPP38, RPS6, RREB1, SEC61A2, SEC63, SLC3A2, SLF2, SMNDC1, SNTB2, SPINK2, STK25, STXBP2, TEDC2, TENT4A,
THAP11, TIMP3, TRAPPC6A, TRIM2, UBR5, XPO6, ZMYM2, ZNF10, ZNF232, ZNF79, ZNHIT2, ZNHIT6

Set: CPC002 VCAP 24H-digoxigenin-10.0
